# TRPT1

Organism: Homo sapiens
Source: CM4AI KOLF21J CRISPRi Gene Perturbation Atlas, Harmonizome

Up-regulated genes (267):
AP4B1, SLC22A13, GC, TGM2, GDF3, CACNB3, LOC114841035, CSF1R, CTSS, DRC1, CNTN6, TRIM72, GIMAP1, RTCB, GYPB, SERPINB3, CYB5R3, CLU, CERCAM, EEPD1, AQP1, IL33, DACH1, XPNPEP2, KAZALD1,
PPP1R3C, RSKR, ZPLD1, IL40, FAM167A, ZNF12, AMBN, ZPBP, NICN1, CARD9, PCDHA7, TMIE, ZNF575, CRYBA1, TXLNA, IHO1, TNFSF15, INCA1, EXOC3L1, SPOCK2, PADI4, ZBTB12, SIM2, PRPH2, DNMT3L,
SMPDL3A, NDST3, LDB3, IQCB1, MDH2, PCDHGA6, UBTF, SLC35G5, TTPA, LEPR, REEP6, ACP3, MUSK, CLDN5, NKX6-2, GZMM, OXT, MPL, FPR1, MAP3K6, SLC6A3, SCN10A, SMAD4, FOSB, TERB1,
THTPA, IL21R, SPATC1, ISOC2, MYH3, ARHGDIB, RNF41, TRARG1, CAPS, ZNF26, GFRAL, INPP5E, BHLHA9, NDP, BNIP5, KCND3, SLC6A2, SAMD11, TNIK, GADD45B, TWIST1, GRM2, OSR2, LRRC26, SNX31,
PRRT1, SMIM45, LYPD6B, PDF, HRCT1, PAPOLB, EBF4, CXorf49C, TBP, C8orf48, CCDC163, DUXB, MSX2, VSNL1, DRICH1, TSSK6, EPOR, TAS2R60, ADCY2, SCO1, HSD11B1, PDZRN4, OTOP2, COPZ1, KLK2,
TMEM225B, NTRK1, ADD1, DND1, CTSV, CDK7, EPHA5, OSER1, CFAP47, NPAS1, NPNT, HDAC7, HSPB6, KRTCAP2, TIMM8A, MAGEA4, AMBP, SFRP5, TMPRSS11E, SDR42E1, KLHL35, ANGPT2, LY6K, ACLY, HKDC1,
PNLIPRP1, IL1A, MAB21L3, CLEC3A, HLA-DMB, GLOD5, GFM1, ELANE, CLCN4, PLCB2, SERTM2, ALG10B, TLDC2, FAM181B, KCNG2, MEP1B, DDX4, GPRC6A, VTCN1, GRM6, MRPL50, AHSG, MAP3K4, LAIR1, NXNL1,
NUTM2G, ZNF718, GPR37L1, PON3, UTS2, ZNF649, UNC93A, HAS1, KLK3, PROKR2, ANAPC11, SLC23A1, TRPV2, TNFRSF13B, OVCH2, C6orf163, CA4, TMEM272, EPN3, PTGER4, MIS12, ALDH8A1, GDPGP1, ADAMTS15, PCDHGB1,
SPNS2, LGALS4, CDHR4, YPEL4, SYTL5, ZNF512B, PCDHB13, MARCOL, ZNF358, RAG2, CHD8, HLA-G, MANEAL, LBHD1, CACNG3, SRM, ABCC2, VCX, CLNK, SLC6A1, PRDM1, RGPD3, DNAH8, GOLGA8R, LRRIQ3,
CFAP65, SLC22A16, SALL4, H3-3B, CCDC150, STRC, CALCA, TBC1D3L, FXYD3, IGFL4, EVPL, ASIC4, NSMCE4A, ZNF708, BRINP3, RAD21, KCNIP3, VPS26A, NIBAN3, TIMM23B, PNMA8C, ARHGEF38, TMPRSS11A, THSD1, ATXN7L2,
ZNF396, TNFSF10, SYNGR4, ANXA6, CYP26A1, ADM, RASSF10, PRKCB, MESP2, ZNF764, PRH2, KLHDC8B, CNTNAP4, ZACN, ZSCAN5A, UCP3, AIDA
